PBX1 OE MOUSE GSE22313 CREEDSID GENE 2627 DOWN
Mus musculus (genes given as human orthologs), ChEA3 benchmark signatures

Content: genes that go down after a single transcription factor is knocked out, knocked down or overexpressed (GEO study)

Genes (167):
ABLIM2 ACSM1 AHSG ALOX5 ALPK1 ANKRD42 ANKRD66 ATP4B B4GALT2 BEND4 BEX1 CABP7 CAPN11 CC2D2B CCDC81 CCDC87 CCL17 CCL8 CCN6 CCNA1 CD14 CD248 CEP72 CFAP53 CHIT1
CLCNKB CLDN22 CLSTN3 COL11A2 COLEC12 COMP CPXM1 CRYGN CYP2E1 DIO1 DIPK1B DMRTA2 DOK4 DPH1 DRC5 ECSCR EFCAB3 ELOVL2 ENGASE EVC2 FABP2 FBXO16 FBXO24 FBXO27 FCMR
FGA FIBCD1 FLG FLT3 FNDC8 FOXD4 FRS3 G6PC2 GAD2 GLB1L3 GPR152 GPR50 GRHL3 GUCA1A HCAR2 HPD HSD17B2 HSD3B7 HSPB1 INSL5 IRGC IRX6 ISLR KRT72 KRT82
KRTAP5-4 LCN8 LPO LRCOL1 LRRC27 LRRN4 LY6H LZTS2 LZTS3 MAP10 MAPK15 MAS1 MKRN2OS MLC1 MORN4 MSGN1 MTNR1A MUCL1 MYH11 MYLK2 MYOT NBL1 NEURL1B NHERF4 NLGN3
NLRP14 NOBOX NOL3 NOTUM NUTM1 ODAM OSCP1 OSR1 P2RY6 PAQR6 PATE4 PCDHA11 PDCL2 PDE6C PDYN PINLYP PLA2G4F PLEKHD1 PLSCR2 PLVAP PM20D2 PPARD PPEF2 PRKAG3 PRODH
PTCRA RAB44 RASD1 RASGEF1C RASIP1 RBMXL2 RNFT2 RXFP1 SAA2 SEMA3G SEMA4G SERINC2 SH3TC1 SLC22A17 SLC5A8 SLITRK3 SMCO2 SOHLH1 SPATC1 SPESP1 SPINT1 SRPX SYDE1 TEKT4 TEX11
THEM6 TLCD3A TLL2 TMEM171 TMEM63C TRPM8 TTC22 TTC34 UGGT2 UNC45B USHBP1 XXYLT1 ZBBX ZFP42 ZIC2 ZSCAN29 ZSWIM2
